Gene set: Bmal1 Liver Knockout ZT12 GSE70499
Species: Mus musculus
Database: Enrichr library RNA-Seq Disease Gene and Drug Signatures from GEO
Study: GSE70499
Set type: genes differentially expressed between conditions of a GEO RNA-seq study
Resource: http://www.ncbi.nlm.nih.gov/geo/

Up-regulated or higher (498):
Aadac, Aass, Abat, Abcb11, Abcc2, Abcc3, Abcg5, Abcg8, Acaa1b, Acaa2, Acad11, Acadm, Acadvl, Acat1, Acat3, Acox2, Acsl1, Acsl5, Actb, Adam11, Adh1, Adh5, Adipor2, Adk, Agpat2,
Agpat3, Agt, Agxt, Agxt2, Ahcy, Ahsg, AI182371, Ak3, Akr1a1, Akr1c6, Aldh1a1, Aldh1l1, Aldh2, Aldh4a1, Aldh6a1, Aldh7a1, Aldh8a1, Aldh9a1, Aldob, Ambp, Amdhd1, Amy1, Angptl3, Aox3, Apoa1,
Apoa2, Apoa5, Apob, Apoc1, Apoc3, Apoc4, Apoe, Apof, Apoh, Apon, Aqp9, Arg1, Asgr1, Ass1, Atf5, Atp2a2, Atp5f1a, Atp5f1b, Atp5f1c, Atp5mc3, Atp5pb, Azgp1, B2m, Baat, BC089597,
Bhmt, Bhmt2, Bsg, C130074G19Rik, C3, C4b, C4bp, C8g, C9, Cald1, Calr, Canx, Caprin1, Cat, Cbs, Ccni, Cd164, Cd1d1, Cd36, Cd81, Cdo1, Ceacam1, Cers2, Ces1c, Ces1f,
Ces3a, Cfb, Cfh, Cfhr2, Cfi, Chchd2, Chka, Chp1, Clpx, Clu, Cluh, Cnbp, Col18a1, Comt, Coq8a, Cox4i1, Coxfa4, Cp, Cpb2, Cpn2, Cps1, Creg1, Crot, Crp, Cth,
Ctsb, Ctsd, Ctsl, Cyb5a, Cyb5b, Cyp27a1, Cyp2a12, Cyp2b9, Cyp2c29, Cyp2c37, Cyp2c40, Cyp2c50, Cyp2c54, Cyp2c67, Cyp2c68, Cyp2c69, Cyp2c70, Cyp2d10, Cyp2d22, Cyp2d26, Cyp2e1, Cyp2j5, Cyp3a11, Cyp3a25, Cyp3a59,
Cyp4a10, Cyp4a14, Cyp4f14, Nopchap1, Dbi, Dcaf11, Ddah1, Ddc, Ddi2, Ddx17, Ddx5, Dhcr24, Dmgdh, Dpyd, Ech1, Echdc2, Echs1, Eef1a1, Eef2, Ehhadh, Ei24, Eif4a2, Eif4b, Eif4g1, Eif4g2,
Eif5a, Elovl2, Elovl3, Elovl5, Ephx1, Etfa, Etfdh, F10, F12, F2, F5, Fah, Fbp1, Fga, Fgb, Fgg, Fh1, Fn1, Fpgs, Ftcd, Fth1, Ftl1, G6pc1, Gabarapl1, Ganab,
Gapdh, Gc, Gcdh, Gcgr, Gckr, Gclc, Gjb1, Gldc, Glo1, Gls2, Glud1, Glul, Gm10275, Uba52rt, Gm15500, GM15662, Gm29216, Cfhr4, Gm7536, Gnas, Gnmt, Got1, Got2, Gpat4, Gpt,
Gpx1, Gsta3, Gstk1, Gstm1, Gstm2, Gstm3, Gstm6, Gstz1, Gulo, H2-Q10, H6pd, Haao, Hacl1, Hadha, Hal, Hamp, Hdlbp, Hebp1, Hectd2, Hgd, Hibadh, Hmgcl, Hmgcs2, Hnrnpa2b1, Hnrnpu,
Hp, Hpd, Hpn, Hpx, Hrg, Hsd3b3, Hsd3b7, Hsp90aa1, Hsp90ab1, Hsp90b1, Hspa5, Hspa8, Hspa9, Hspd1, Hyou1, Idh1, Igfbp2, Igfbp4, Insig2, Itih1, Itih2, Itih3, Itih4, Itm2b, Ivd,
Kif1c, Klkb1, Kmo, Kng1, Kynu, Lamp1, Lamp2, Lap3, Lars2, Lcat, Ldha, Lgals9, Lipa, Lipc, Lonp2, Lpl, Lrp1, Ly6e, Mat1a, Mbl1, Mbl2, Mcfd2, Mdh1, Mgst1, Mlxipl,
mt-Atp6, mt-Atp8, mt-Co1, mt-Co2, mt-Co3, mt-Cytb, mt-Nd1, mt-Nd2, mt-Nd4, mt-Nd5, mt-Nd6, Mthfd1, Mug3-ps, Mug1, Mug2, Mup10, Mup18, Myo1b, Naca, Nat8f2, Ndrg2, Ndufs2, Nipsnap1, Nnmt, Nrn1,
Oat, Oaz1, Os9, Otc, P4hb, Pah, Paics, Pbld2, Pck1, Pcx, Pcyt2, Pdia3, Pdia4, Pdia6, Pecr, Pgam1, Pgk1, Pgrmc1, Phyh, Pigr, Pipox, Plg, Plin2, Pnkd, Pnp,
Pon1, Ppia, Ppp1r3c, Prdx1, Prdx6, Prlr, Proc, Proz, Psap, Psen2, Ptms, Pttg1ip, Pygl, Pzp2, Qdpr, Qsox1, Rack1, Raet1d, Rarres2, Rbp4, Rdh7, Rgn, Rida, Rnase4, Rorc,
RP24-560O24, Rpl10-ps3, Rpl11, Rpl13a, Rpl17, Rpl18a, Rpl19, Rpl21, Rpl23, Rpl23a, Rpl26, Rpl3, Rpl30, Rpl4, Rpl41, Rpl6, Rpl7, Rpl7a, Rpl8, Rpl9, Rplp0, Rplp1, Rps13-ps1, Rps14, Rps17,
Rps18, Rps2, Rps24, Rps25, Rps27a, Rps3, Rps3a1, Rps4x, Rps5, Rps6, Rps7, Rps8, Rps9, Rpsa, Rrbp1, Rsrp1, Sardh, Scarb1, Scp2, Sdc1, Sdc2, Sdha, Sec14l2, Selenbp1, Selenop,
Sema4g, Sephs2, Serpina1a, Serpina1b, Serpina1c, Serpina1d, Serpina3k, Serpina7, Serpinc1, Serpind1, Serpinf1, Serpinf2, Serping1, Shmt1, Sigmar1, Slc10a1, Slc22a1, Slc25a15, Slc25a23, Slc25a3, Slc27a2, Slc27a5, Slc38a4, Slc7a2, Slco1a4,
Slco1b2, Sod1, Sord, Sqstm1, Srrm2, Srsf5, Ssr3, St3gal1, Stard10, Stra6l, Sult1d1, Sult2a7, Sult2a8, Suox, Surf4, Hc, Tdo2, Tfr2, Tle5, Tmbim6, Tmem176b, Tmem205, Tmprss6, Tmt1b, Tpi1,
Tpt1, Tpt1-ps3, Trf, Ttc36, Ttpa, Ttr, Tubb2a, Ubb, Ubc, Ugp2, Ugt2a3, Ugt2b1, Ugt2b34, Ugt2b35, Ugt2b36, Ugt2b5, Ugt3a2, Upb1, Uqcrc2, Uroc1, Vcp, Vtn, Wbp1l

Down-regulated or lower (499):
Rassf4 Ccnd1 Chrna4 Cib3 Prex2 Sbk1 Herpud1 Fads2 Pdk1 Ugt1a9 Spry4 mt-Nd3 Igfbp3 Slc25a47 Rgs16 Serpina9 Tagln2 Orm3 Mup7 Fabp1 Ces1d St3gal5 Mup17 Ifi27l2b Mup21
Zfp979 Ahnak Gsn Il6ra Fdps Nampt Slco1a1 C1s1 Nlrc5 Pprc1 Bmp5 Fitm1 Reck Slc10a2 Cyp4a12a Cyp1a2 Rrm2 Tppp Zfp750 Rps13-ps2 Cys1 Sox12 P2ry2 Serpina4-ps1 Ciart
Cygb Nmrk1 Gm15542 Sgce Lonrf1 Fgfr1 Efhd2 Capn8 Per1 Slc16a12 Jun Oas2 Nsdhl Slc2a5 Abhd6 Vsig4 Dbp Slc6a9 Dusp1 Ihh Cyp2d37-ps Elovl6 Rnd3 Mapre2 Ifi27
Lama3 Plk3 Kitl Upp2 Asap3 Rbp1 Acot3 Nabp1 Sult2a2 Alb Cnmd Ltbp4 Angptl4 Il17rb Eeig1 Me3 Acsf2 Pklr Bco1 Tiam2 Acaa1a Hmgcr C1qc Azin2 Cyp2a5
Bgn Vac14 Fmo3 Miga1 Tnnc1 Mt1 Gas2l3 Nat8 Timp3 Apol9a Slc16a11 Il34 Tafa2 Syne3 Nanp Gtpbp4-ps1 Tsku Serpine2 Cyp3a41a Lum As3mt Sult2a5 Bmp4 Ugt1a5 Bhlhe40
Gabbr2 Cyp2d40 Mup20 Idi1 Gsta1 Nup62cl Naaladl2 Mup9 Ucp2 Arhgef17 Prodh2 Gpcpd1 Sult5a1 Susd4 Adarb1 C8a Slc22a7 Slc47a1 Clec2h H2-K2 Saa3 Fam47e Map3k6 Enho Bach1
Esr1 Serpina1e Pcsk9 Ank3 Smyd1 Cep162 Gne Rapgef4 Cnot12 S1pr5 Zfp982 H2-Q6 Fmn1 Cux2 Tmc7 Hes6 Inhbe Rcan1 Slc22a26 Cpsf4l Nat8f5 Cyp17a1 Slc20a1 Onecut1 Coq10b
Gnai1 Serpinb8 Gvin2 Nrg4 Saa2 Reep5 Cyp4a12b Angptl2 Abcb1a Fhad1 B4galt5 Gbp11 Igfbp5 Mtss1 Pnpla3 Slc2a2 Synpo A930033H14Rik Acss2 Gstt2 Sult3a1 Cyp2a4 Tnfrsf1b Tuft1 Fcna
Susd1 Insig1 Hamp2 Kcnk10 Dhrs7 Ppp1r1b Mt2 Dclk3 Orm2 Fmo2 Mup-ps13 Slc41a1 H2-K1 Foxa3 Sdc3 Nrep Kbtbd8 Ppp1r10 Plin4 Phlda1 Osbpl5 Rcan2 Bmf Klf13 Gstp1
Adamtsl4 Selenbp2 Pik3r1 Fmo5 H2-Q7 Lpin1 Hycc2 Chd9 Mup1 Fbf1 D130043K22Rik Gas6 Marveld1 Ifi27l2a Ugt2b38 Slc2a4 Usp2 Axl Slc16a7 Plce1 Slc15a2 Ppara Lipg Abi3bp Scara5
Ces4a Mup15 Ugt2b37 H2-Q1 Scn1b Per2 Camk4 Alpl Gm4294 Rgs3 Dct Lifr Cyp2d41-ps Mup11 Slc38a3 Slc17a2 Ecm1 Rnf186 Caln1 Mafb Eif4ebp3 Cxcl9 Osbpl3 Rasgef1b Mup-ps12
Adgrg2 Unc79 Disp2 Fads1 Galk1 Ak4 P4ha1 Tnxb Zfp992 Mup-ps19 Tent5a Trp53inp2 Siglec1 Ctss Cd74 Prelp Tbc1d30 Efemp1 Wfdc2 Abcc4 Pim3 H2-Aa Cd276 Them7 Tef
Slc1a5 Nr1d1 E030018B13Rik Nherf1 Obp2a Mcm10 Hspa1b Lpin2 Aldh3b3 Foxo3 Mup8 Pdxk Emp2 Aacs Ankrd9 Arid5b Colec10 Fgf1 Ccbe1 Nrp2 Prnp Hs3st3b1 Gda Atrnl1 Tnfaip8l3
Cyp51 Col14a1 Thrsp Rnf24 Hcn3 Tgfbi Saa1 Kyat3 Rogdi Mid1ip1 Mknk2 Noct Gm10600 Cnbd2 Saa4 C2 Bmp10 Hunk Ces2c Ntrk1 Sparcl1 Mfsd2a Prss8 Ttll8 Cish
Dhcr7 Hspb1 Zbp1 Colec11 Pex11a Mup14 Tspan4 Cyp21a1 Vcam1 Bhlhe41 Gm8941 Gm10985 Mup3 Sel1l3 Cyp2b13 Ccdc80 Gapdhrt Dsg1c Bag3 Tpm2 Rps13 Klf10 Adrb3 Id1 Ugt1a10
Lrp4 Gpc1 Ddhd2 Por Sqle Foxq1 Tnfrsf11b Ssh2 Actn1 C6 Alas1 Wfdc21 Nr1d2 Cipc Pfkfb3 Eaf2 Gbp3 Jph1 Map3k5 A1bg Dio1 Acacb Serpina6 Cyp2c23 BC021767
Rap2a Gpat3 Col3a1 Ces3b Fkbp5 Rdh9 Gsta4 Ces1b Arrdc2 Eci3 Smim22 Maff Postn Cyp3a44 Paqr7 Snrk Aatk Trib1 Rhbdd2 Kcnk5 Golm1 Tcirg1 Mup19 Mme Ak2
Psmb8 Ccne1 Cyp7b1 Cd207 Smim1 Wnk4 H2-Q5 Akr1c19 Cebpb GM28048 Keg1 Abhd2 Mthfd1l Fnip2 Errfi1 Irf7 Pik3c2a Dact1 Eif4e3 Tgm1 Tnfrsf19 St3gal6 Pgap1 Ttc39c Psmb10
Cep85 Pcolce Nat8f6 Col27a1 Lama1 Acly Gm4956 Ttc39a Cyp46a1 Fasn Gdf2 Arhgef16 Fabp5 Abhd17b Tob2 Uox H2-Ab1 Per3 Ppl Gstp2 Slc39a5 Pltp Cd163 Gys2 Mup12
Homer2 Unc5b Erdr1x Mup16 Gab1 Iffo2 Sh2d4a Gm8893 Scd1 Apol9b Sult2a1 Gcnt4 Abcc9 Aldoc AC152063 Arhgef26 Sod3 Mmp15 Dpy19l3 Pcdhgc3 Wee1 Ivns1abp Aqp4 Grem2
